# ACADSB

Organism: Homo sapiens
Source: Harmonizome dataset CM4AI KOLF21J CRISPRi Gene Perturbation Atlas
Set type: gene perturbation
Association: gene-gene perturbation associations by differential expression of gene A following perturbation of gene B
Measurement: gene expression by RNA-seq

acyl-CoA dehydrogenase, short/branched chain. Short/branched chain acyl-CoA dehydrogenase(ACADSB) is a member of the acyl-CoA dehydrogenase family of enzymes that catalyze the dehydrogenation of acyl-CoA derivatives in the metabolism of fatty acids or branch chained amino acids. Substrate specificity is the primary characteristic used to define members of this gene family. The ACADSB gene product has the greatest activity towards the short branched chain acyl-CoA derivative, (S)-2-methylbutyryl-CoA, but also reacts significantly with other 2-methyl branched chain substrates and with short straight chain acyl-CoAs. The cDNA encodes for a mitochondrial precursor protein which is cleaved upon mitochondrial import and predicted to yield a mature peptide of approximately 43.7-KDa. [provided by RefSeq, Jul 2008] (NCBI Entrez Gene Database, 36)

Increased expression (244):
TNFSF9, TULP1, DNAJC28, HLF, MYO16, ISM2, HINT1, OVOL3, ZNF787, RAB22A, EXO1, ACAN, GSTM2, ABCA4, LRRC63, TTLL2, RAPSN, BRINP3, REN, KDM6B, PCDHB4, GLCE, C4orf50, C1QTNF12, ATP5MC3,
SKIC8, CD200R1, SLC17A6, RIPPLY2, RPS24, TMEM223, PDZD9, LHFPL7, GLUD2, EZHIP, DCAF4L1, NOTCH2NLB, DPY30, SLC46A3, DNAAF6, CD19, CYP2A13, RSPH6A, RBPJ, FGL2, AKR1C8, CYP2E1, NANOS3, TRIM15, AADACL2,
UCP3, H3C14, C12orf76, LIPT2-AS1, FOXJ1, LRRC66, AGA-DT, DNAAF19, KRT78, FAM216B, BMP3, FSCN3, NLRP10, STOML2, ADAD2, SLC23A3, TRIM73, SPAAR, C17orf113, C3orf22, B3GALT2, COXFA4L3, PCDH9, TMEM126B, LRRC70,
TAS1R1, TATDN1, PRR4, RASAL3, CFAP45, NHLRC4, SPI1, FKBP7, DLK2, FMOD, C20orf202, MUSTN1, TMPRSS6, NEURL3, VXN, GPR37L1, CD70, GATA4, OR7D2, SFTPA1, CACNA1S, OR8D4, CFL1, CD7, PDE6G,
PDE6C, HTR6, SLC6A3, TREM2, H2AC1, SLC26A4, LHCGR, OR2A25, PRRG4, TRIM67, CFAP99, PCDHA3, ACTL8, SOX21, VEGFD, SNRPE, CPED1, SCN2B, TBC1D28, DYDC1, EXTL1, ZNF541, HSD17B13, SOSTDC1, UBQLNL,
DQX1, KCNS1, BTNL2, C11orf91, SMKR1, RGS4, KCNK7, CSF3R, CXorf58, PPP1R27, ADAP1, SLC25A34, ZNF474, LY6G6D, APOH, VAX2, PCDHGB1, AQP7, PXMP2, DMRTA1, CFB, ARL13A, TAGAP, ACSBG2, PENK,
MAGED4B, CDH17, CHCHD2, IP6K3, EGR2, TEKT5, DSC1, DAPL1, CXCR4, ESYT3, ITM2C, HTR1E, TBXA2R, ENTPD2, FOXE3, LMOD3, HCK, TMEM31, GALR3, TPH1, NPR3, HIGD1C, CYGB, CD22, ALDH1A1,
CD34, PRDX1, PRDX6, LRRC24, GPT, SCIN, AIPL1, ERGIC3, RNF34, NMUR2, HIC1, SLC22A6, GPAT2, CFAP54, RPP21, EIF4E1B, GCNT3, NRG4, AOC1, PADI4, GREM1, RBM12B, AGBL4, ARGFX, BCAS1,
ASAH2, LAMP3, AOC3, PPP1R3A, LPAR4, OXER1, ZPBP, FXYD1, HMBOX1, EOMES, ALG11, ANGPTL5, TRAF3IP3, POU5F1, CA11, LGI2, KDELR1, DUSP19, IDH1, GATD3, ATP6V1B2, RNF208, CALM3, UCHL1, SERF2,
LIMA1, SNRNP35, YTHDC1, PIP4P2, GTF3A, NCBP1, C1orf202, NPY, MARCHF9, FNBP1, ALAS1, CHD3, GAS2L1, MED21, PIGV, COL8A1, HEMK1, AKAP5, STK10

Decreased expression (134):
C14orf132 PCDHA9 PRP4K RGS2 SLITRK5 NDST3 PRNP SYNM TDRD7 ZSCAN16 ZNF343 TMEM170A CACNG5 IRX3 TMEM81 C3 GPR82 PSEN1 PARP16 USP37 ERLEC1 COL5A3 ZNF266 RBKS RBFOX2
MAP7D3 ADAMTS16 HTR7 MORN3 ABCC10 THBS1 L3MBTL4 RPH3AL KCNAB1 CDK1 ATP13A1 KBTBD11 ARAP3 ZNF14 LRRC8D PPP1R9A F3 KIAA1671 SEPTIN4 SLC7A3 MAML3 NSUN2 BRD4 EPHA4 SRCAP
ABCB7 SLC14A2 ACADSB MAP1LC3B2 APBB1 NRL FAM163B BAG2 MRPS11 WDR70 DONSON HSD17B2 VANGL1 RALYL SYNDIG1L GLTP NLGN1 GBA2 ADAMTS15 SPMIP3 RAMACL STRIT1 MGAM LMNTD2 CCDC73
SMPDL3A RAB36 TMEM92 SPAG4 MYO18B TAPBPL INSM1 XKRX PMP22 CD48 CRLF2 CLDN5 C1orf87 PTPRQ PHF20 ATL2 ETNPPL C11orf86 FBLN7 POSTN HERPUD1 DKKL1 RAMP1 FAM161B BATF2
NLRP7 KLHL29 SULT1C2 ASB14 CYP3A43 HES3 HES4 CABLES2 LRRIQ3 PKP3 RASSF2 ARRB2 JRKL ROR1 SYNPO2L ANKRD24 RASGRP3 MTHFD1L CYB5R5 PREX1 SESN2 TRIM2 ATG14 POFUT2 SSBP2
ACOX3 NKIRAS2 HHLA1 MET NXT2 PLEKHG4 DNAAF3 FREM3 YY1AP1
